GSE154649 Doxy 8-5H intactDUX4 Hs ALMCells
Homo sapiens, Enrichr library Diabetes Perturbations GEO 2022

Study: GSE154649
Set type: genes differentially expressed in disease samples or models against controls
Resource: https://appyters.maayanlab.cloud/#/Gene_Expression_T2D_Signatures

Down-regulated or lower (211):
ADAMTS4, ADPGK, AHCYL2, ALG13, AMACR, ART3, ATF3, AVPI1, B3GNT2, BBS10, BHLHE22, BICC1, BIRC2, BIRC3, BMP2K, C2CD3, C2CD4B, C3, CAPS2, CCDC30, CCNA1, CCNJ, CD82, CDC42EP3, CDK11A,
CDKN1A, CDO1, CENPP, CHST6, CLK1, CLN8, COG3, COL6A3, CRHBP, CRIM1, CROT, CXCR4, CYB5R4, CYP3A5, DAB2, DBR1, DENND2C, DIO2, DLC1, DPPA3, DUSP18, DUX4, DUXA, DYNC2H1, EID2B,
FAAP24, FADS3, FAM90A1, FCN1, FEM1A, FRG2C, GADD45A, GBP4, GDF7, GNA14, GPBAR1, GPM6A, GRAMD1C, GSC, GTF2F1, HHLA1, HHLA2, HLA-E, HNRNPF, HOXB2, INVS, KDM4E, KHDC1, KHDC1L, KIAA0040,
KITLG, KLF17, LEUTX, LGALS3, LGMN, MBD3L2, MBD3L3, MBD3L5, MCM9, MED31, METTL21A, MFAP5, MFSD11, MRPL49, MYLK3, MYOM3, NDEL1, NOS1AP, NRDE2, NXF1, OPHN1, PALB2, PANX1, PCDHA4, PDGFRA,
PDZD9, PHOX2B, PIM1, PLXNB3, PNP, PNRC1, POFUT3, POLR2J2, PPARA, PRAMEF1, PRAMEF11, PRAMEF12, PRAMEF14, PRAMEF15, PRAMEF19, PRAMEF2, PRAMEF25, PRAMEF4, PRAMEF5, PRAMEF6, PRAMEF8, PRAMEF9, PRR23D1, PRR23D2, PRRG4,
PRSS23, PSMC3IP, PSPN, PTP4A1, PYURF, RAI1, RBBP6, RBM7, REC114, RFK, RFPL1, RFPL2, RFPL4A, RFPL4B, RGPD5, RGPD6, RGS2, RHOBTB1, RIT2, RNF122, RSRP1, RYBP, SALL4, SAMD8, SCG3,
SERTAD1, SGCG, SGK1, SGMS1, SH3GL2, SHISA2, SIAH1, SLC14A2, SLC16A7, SLC25A24, SLC2A3, SLC34A2, SLC35E4, SLC4A1, SMIM10L2B, SNAI1, SNUPN, SPINK1, SPTY2D1, SRPK3, SRSF8, STIM2, STK17B, TAF4B, TBC1D8,
TESK2, TFAP2C, TFIP11, TGFB2, TIPARP, TLE1, TMEM229B, TMEM74, TPRX1, TRIM23, TRIM43, TRIM48, TRIM49, TRIM49B, TRIM49C, TRIM49D1, TRIM51, TRIM64, TRIM64B, TTC23, TTLL9, VEPH1, ZIM3, ZNF10, ZNF217,
ZNF280A, ZNF296, ZNF497, ZNF574, ZNF622, ZNF644, ZNF705A, ZNF705G, ZNHIT6, ZSCAN4, ZSCAN5B
